# DL-PPMP-1121

Organism: Homo sapiens
Source: Harmonizome dataset CMAP Signatures of Differentially Expressed Genes for Small Molecules
Set type: small molecule perturbation
Association: gene-small molecule associations by differential expression of gene following small molecule perturbation
Measurement: gene expression by microarray

Increased expression (99):
DBP NR1H3 NRGN PHLDA1 SLC6A14 SFMBT1 CBFA2T2 PC ATM HS1BP3 RHOC CCPG1 CITED2 HEXIM1 NSDHL ACTR1B AP1G2 RECQL SHB MPDU1 NEK2 ABCA3 ATRN BACH1 SOD2
CCDC25 SIGIRR RRAS UBL3 TRAF4 CENPF TRIM44 WRAP73 SLC29A2 BABAM2 CEP63 HLA-B FOXC1 RBM12 MTA1 HYAL2 DYNC2LI1 CEP76 HADHA SPC25 GOLGA1 ABR SLC37A4 SSB MAP3K7
TANK MED14 SLC27A6 AEN PXN LMNA ATF5 CAPZB PSMD13 USP6NL RNGTT TRAPPC10 IGBP1 HTRA2 INAVA JUNB SAXO6 FGFR3 CREBL2 GALK2 DHPS MARK3 AMD1 SRSF4 SPANXC
HMG20B NKTR ZNF93 RABIF ANP32A SNAPC3 GMDS EIF5B PEPD HDLBP ETHE1 GTF2F2 FIP1L1 PYCR1 NOAZFP ZNF165 KPNA4 NSUN5P2 KCNJ3 SMARCC2 NTAN1 AIRIM ARHGAP35 JMJD1C

Decreased expression (99):
- ACVR1 (activin A receptor type 1)
- KAT2A (lysine acetyltransferase 2A)
- CBLL1 (Cbl proto-oncogene like 1)
- PKIA (cAMP-dependent protein kinase inhibitor alpha)
- ZNF23 (zinc finger protein 23)
- QTRT1 (queuine tRNA-ribosyltransferase catalytic subunit 1)
- UBE2L6 (ubiquitin conjugating enzyme E2 L6)
- NOL6 (nucleolar protein 6)
- HOXC11 (homeobox C11)
- BTBD1 (BTB domain containing 1)
- FANCF (FA complementation group F)
- FBXW7 (F-box and WD repeat domain containing 7)
- PAQR3 (progestin and adipoQ receptor family member 3)
- TET3 (tet methylcytosine dioxygenase 3)
- TMA16 (translation machinery associated 16 homolog)
- SUPT5H (SPT5 homolog, DSIF elongation factor subunit)
- FBXO46 (F-box protein 46)
- SMA4
- MAMLD1 (mastermind like domain containing 1)
- SLC16A6 (solute carrier family 16 member 6)
- CDIPT (CDP-diacylglycerol--inositol 3-phosphatidyltransferase)
- DHDDS (dehydrodolichyl diphosphate synthase subunit)
- ZNF430 (zinc finger protein 430)
- NEIL3 (nei like DNA glycosylase 3)
- RBM23 (RNA binding motif protein 23)
- RIPK4 (receptor interacting serine/threonine kinase 4)
- HSD17B8 (hydroxysteroid 17-beta dehydrogenase 8)
- MTMR12 (myotubularin related protein 12)
- INPP5A (inositol polyphosphate-5-phosphatase A)
- DMTF1 (cyclin D binding myb like transcription factor 1)
- PODXL (podocalyxin like)
- SUZ12P1 (SUZ12 pseudogene 1)
- RNF123 (ring finger protein 123)
- RAPGEFL1 (Rap guanine nucleotide exchange factor like 1)
- STK16 (serine/threonine kinase 16)
- ATAD5 (ATPase family AAA domain containing 5)
- FBXL14 (F-box and leucine rich repeat protein 14)
- RNF19A (ring finger protein 19A, RBR E3 ubiquitin protein ligase)
- GSTT1 (glutathione S-transferase theta 1)
- STIMATE (STIM activating enhancer)
- USP36 (ubiquitin specific peptidase 36)
- POLD1 (DNA polymerase delta 1, catalytic subunit)
- ZNF248 (zinc finger protein 248)
- LRCH3 (leucine rich repeats and calponin homology domain containing 3)
- ERO1A (endoplasmic reticulum oxidoreductase 1 alpha)
- ZNF85 (zinc finger protein 85)
- CCDC6 (coiled-coil domain containing 6)
- TRIM52 (tripartite motif containing 52)
- MFSD12 (major facilitator superfamily domain containing 12)
- GABPB1-IT1 (GABPB1 intronic transcript)
- DLST (dihydrolipoamide S-succinyltransferase)
- RCOR3 (REST corepressor 3)
- GNAI2 (G protein subunit alpha i2)
- ZXDC (ZXD family zinc finger C)
- SEMA4D (semaphorin 4D)
- CRABP2 (cellular retinoic acid binding protein 2)
- GTF2H2B (general transcription factor IIH subunit 2B (pseudogene))
- MPST (mercaptopyruvate sulfurtransferase)
- AZI2 (5-azacytidine induced 2)
- PRR14L (proline rich 14 like)
- ZNF302 (zinc finger protein 302)
- BAK1 (BCL2 antagonist/killer 1)
- C6orf47 (chromosome 6 open reading frame 47)
- POLR1G (RNA polymerase I subunit G)
- ACTR3B (actin related protein 3B)
- SHROOM2 (shroom family member 2)
- FZD4 (frizzled class receptor 4)
- SEC22A (SEC22 homolog A, vesicle trafficking protein)
- IFRD2 (interferon related developmental regulator 2)
- POTEKP (POTE ankyrin domain family member K, pseudogene)
- IGSF1 (immunoglobulin superfamily member 1)
- KIAA0513 (KIAA0513)
- PPP1R13B (protein phosphatase 1 regulatory subunit 13B)
- DVL1 (dishevelled segment polarity protein 1)
- PHACTR4 (phosphatase and actin regulator 4)
- HECA (HECA ribonucleoprotein granule regulator)
- ITGA2 (integrin subunit alpha 2)
- GUSBP3 (GUSB pseudogene 3)
- RLN2 (relaxin 2)
- ZCCHC8 (zinc finger CCHC-type containing 8)
- FEM1C (fem-1 homolog C)
- CASD1 (CAS1 domain sialic acid O acetyltransferase 1)
- CABYR (calcium binding tyrosine phosphorylation regulated)
- DCUN1D2 (defective in cullin neddylation 1 domain containing 2)
- ITPKC (inositol-trisphosphate 3-kinase C)
- CEP72 (centrosomal protein 72)
- SLC29A3 (solute carrier family 29 member 3)
- KLHL21 (kelch like family member 21)
- AMPD2 (adenosine monophosphate deaminase 2)
- DRC4 (dynein regulatory complex subunit 4)
- RPUSD2 (RNA pseudouridine synthase domain containing 2)
- RBBP5 (RB binding protein 5, histone lysine methyltransferase complex subunit)
- ALKBH1 (alkB homolog 1, histone H2A dioxygenase)
- KLF3 (KLF transcription factor 3)
- TRNAU1AP (tRNA selenocysteine 1 associated protein 1)
- AP4M1 (adaptor related protein complex 4 subunit mu 1)
- DBR1 (debranching RNA lariats 1)
- ZNF654 (zinc finger protein 654)
- INPPL1 (inositol polyphosphate phosphatase like 1)
